Organism: Homo sapiens
Source: Enrichr library LINCS L1000 Chem Pert
Set type: genes differentially expressed after treatment with a drug or compound
Resource: https://clue.io/

Up-regulated or higher (56):
STT3A, PLPP2, QPCT, BEX1, TUBA1A, CLEC11A, HAPLN1, IFI6, LRRC15, TSPAN13, ARL6IP5, FKBP1B, COTL1, GM2A, TPGS2, ME1, ATP6V1A, EIF5A, HNRNPL, TPBG, ANO10, SERPINE2, TKT, FBN1, CFB,
SCNN1A, ARL3, LAMB2, FKBP14, ATP6AP1, MAGEA3, NTS, GGH, MMP9, FABP4, SEL1L3, PRAME, NMU, VAT1, LYPLA1, APRT, EIF2S3, MAGEA6, TMEM45A, TMEM230, ACOT13, SCD, BTN3A2, STEAP1, LOXL2,
PON2, SMC1A, FGFR3, PLBD1, PSENEN, PSPH

Down-regulated or lower (161):
TSC22D2, POGK, PLK2, CDKN1B, EGR3, SLC30A1, MCM10, TCF7L2, NCAM1, IER2, MIS12, CPE, SFRP1, NRIP1, ATF3, TIPARP, SMAD7, DUSP4, WIPF2, PELO, ARL4A, CEBPB, NFIL3, FOXO1, CDKN2AIP,
SOX4, SLC6A14, SDC4, ETS2, TRIB3, CDCA4, KHDC4, DUSP7, MED17, CYTH1, NEDD9, TGIF1, DUSP2, MTPAP, DST, TENT5A, RYBP, MED13, MCL1, SPP1, SLC38A1, RIN2, CD24, DDIT4, FEM1B,
DUSP6, SNAI2, DNAJB1, ZFP36L1, TGFBR3, HOXA10, RPP38, CDC42EP4, ADRB2, EIF5, IER5, GDF15, STK26, GALNT3, SOCS1, MAFF, PTN, ZCCHC2, GCH1, JUN, PANK3, TOB2, PHLDA1, BTG2, SUV39H1,
AHR, ABL1, SGK1, TASOR2, THAP12, RGS2, NUP153, NR4A2, ZMIZ1, JCHAIN, SMAD3, SPRY2, NOTCH2NLA, USP1, PPP4R3A, PLAGL2, HSPH1, HSPA6, PLPP3, NET1, GADD45A, KCTD12, BRD1, MAD2L1BP, FOSL1,
KIN, ELL2, ZNF22, WDR37, SERTAD2, PTGER4, CX3CL1, CNOT4, GEM, CDC25A, SLC5A3, ZFAND5, MYC, SERPINB2, ZFP36L2, NAV2, FOXJ3, CEBPD, ISG20L2, IGHM, HIC2, CCL5, TSC22D1, FZD7, CAMK2N1,
HBEGF, EGR2, RRS1, MAT2A, TFAP2A, ADM, CITED2, EGR1, DYRK2, RBM15, CRYBG1, TXLNA, KAT6A, HMGA2, CELF2, SESN1, DBF4, WEE1, ADO, CCNF, BAG5, AREG, DUSP5, MAPK6, XBP1,
TBP, CCL4, KRT14, VEGFA, WAC, UPP1, DCLRE1C, PEG10, CDC42EP3, RNF139, RBM38

Set: LJP006 MCF10A 3H-AT-7519-3.33
